CPC020 HA1E 6H-BRD-K77877933-10.0
Homo sapiens, Enrichr library LINCS L1000 Chem Pert

Set type: genes differentially expressed after treatment with a drug or compound
Resource: https://clue.io/

Up-regulated or higher (139):
AAK1 AASS ADAMTS7 ADCYAP1 ADH5 AKR1B1 ALG8 AMACR AMDHD2 AP2S1 APOE AQP1 ARHGAP33 ARHGAP35 ARL6IP1 ASPN ATP11A ATP1A1 ATP2B3 ATP2C1 ATXN2L BATF BSPRY C11orf71 C5
CA4 CACNG4 CALU CARMIL1 CASP6 CCDC59 CCL25 CCR9 CD4 CD44 CDC42 CDH3 CEP104 CEP76 CFH CLDN7 CLN8 CNTN1 CPD CTF1 DICER1 DNAH6 DNAJB4 DNTTIP2 DPM2
DSG2 DVL1 EIF1AX EIF4B EMC7 EN1 ENDOU ERC2 EZH2 FAM149B1 FBXL12 FMO2 FOXC2 GOLGA2 GPR107 GYS1 HDAC6 HNF4G HNRNPAB HOMER2 HSD17B11 HSP90B1 HSPH1 IGHM KIF5C
KLHL9 LAP3 MELK MNAT1 NOTCH1 NQO2 NREP PAX4 PGRMC1 PHGDH PHKB PLCE1 PLP1 PLS3 PLSCR2 PLSCR4 PLVAP PLXDC1 PLXNA1 PODXL POLR2J POLR3F POP5 PPP2R5B PRCP
PRX PTK2B REEP5 REG1CP RFC2 RFPL2 RFX1 RIMS2 RNASEH2A RPL18 SEC61A2 SERPINB3 SIKE1 SLC22A1 SLC29A1 SLC30A10 SLC38A6 SLC38A7 SLC3A2 SMC1A SMNDC1 SNAPC3 SOD2 SOX11 SPICE1
SPINK2 SPPL2B SQLE SRC SRGN SRPK3 SSTR3 TRIM13 TSKU UBE2C UBQLN2 UTP14A ZNF148 ZNF586

Down-regulated or lower (38):
ACOX1, ADA, ADD3, ADSS2, APOOL, ARHGAP25, ARIH2, ATRX, ATXN2L, BCKDHB, BEND5, BRD4, CA5BP1, CACNB1, CALCB, CDC14A, CDKN2A, CHN2, COX5A, CRYZ, CTDSP1, CYP2A7, DPT, EIF4EBP1, ELK1,
EVA1B, FZD7, GET3, GINS1, GUCY1B1, HBS1L, HLA-DRB6, HNRNPL, HYOU1, ISL1, NUP133, RAI14, WIPI1
